CPC006 HT29 24H-sid 26681509-88.8
Homo sapiens, Enrichr library LINCS L1000 Chem Pert

Set type: genes differentially expressed after treatment with a drug or compound
Resource: https://clue.io/

Up-regulated or higher (151):
ACP2, PROS1, EDEM3, FRS3, RPA2, NOTCH1, CASKIN2, BUB1, PLCE1, CDC40, C5, CCR3, POLD4, PROM1, ETF1, CEP76, ATP11B, DCAF11, DNAJC6, BMAL1, HLTF, PMM2, KIF15, CAV2, CLU,
CLN3, NALF2, SMC1A, CEBPD, UTP25, BTN3A3, KBTBD11, ABI2, ABHD2, VAV3, CCDC144A, GPRASP1, POP4, B3GALT1, DICER1, CHST5, NOL3, NAXD, AKR1C2, LOC389906, ARF6, ATRAID, DNMT3L, CXCL11, GRM4,
APMAP, CHN2, PKP3, GCLC, AGRN, DUSP22, LIMCH1, ANXA2P1, ADD3, FRMPD1, APBB2, SYNGR3, ERGIC3, PRKAG2, ACP1, BCAT2, CBLL1, CARD10, CD40, ELK4, ADH5, EP300, LOXL1, VIPAS39, BET1,
ERLIN1, ICAM3, EPN2, ZWINT, ABR, NEUROG3, HEMK1, RPAP1, WASHC4, CDK19, ADRA1A, FSCN1, IDUA, APEH, CDHR1, IL16, ALOX5AP, GNG5, HSPG2, MBNL2, CACNG4, CCR9, PTK2B, CNTN1, INPP5D,
CRTAP, NEU2, DRD1, CPD, SPACA9, AASS, CDC14A, LYRM1, APOE, CACYBP, BNC2, PLS1, PHKA1, SDHAF3, KCNJ5, ANXA2P2, TRAP1, CD81, BBLN, ASRGL1, INVS, MAP2K4, ADCYAP1, ACAA2, ACTN2,
HTR5A, ERAP1, ABCA1, DCAF10, ASCL1, CDH3, ANP32A, TBC1D1, RNF34, PTGDR, KCNK5, FN1, USP14, CRAT, ABI3BP, BTF3P11, DSP, ANKRD12, CFH, BRD3OS, CCL25, AKAP13, CASP6, CDC14B, NPRL3,
TRIM2

Down-regulated or lower (132):
- AAK1 (AP2 associated kinase 1)
- ACRV1 (acrosomal vesicle protein 1)
- ACTB (actin beta)
- ACTR5 (actin related protein 5)
- ACYP2 (acylphosphatase 2)
- ADAM5 (ADAM metallopeptidase domain 5 (pseudogene))
- ADCY1 (adenylate cyclase 1)
- ADGRB3 (adhesion G protein-coupled receptor B3)
- ADGRE3 (adhesion G protein-coupled receptor E3)
- ADK (adenosine kinase)
- ADRB2 (adrenoceptor beta 2)
- AJAP1 (adherens junctions associated protein 1)
- ALAD (aminolevulinate dehydratase)
- AMH (anti-Mullerian hormone)
- AP4S1 (adaptor related protein complex 4 subunit sigma 1)
- APAF1 (apoptotic peptidase activating factor 1)
- APOA1 (apolipoprotein A1)
- APPBP2 (amyloid beta precursor protein binding protein 2)
- ARL1 (ARF like GTPase 1)
- ARMC8 (armadillo repeat containing 8)
- ASB1 (ankyrin repeat and SOCS box containing 1)
- ASNS (asparagine synthetase (glutamine-hydrolyzing))
- ASTN1 (astrotactin 1)
- ATP5MJ (ATP synthase membrane subunit j)
- ATP6V0A1 (ATPase H+ transporting V0 subunit a1)
- ATP6V1D (ATPase H+ transporting V1 subunit D)
- ATP8B4 (ATPase phospholipid transporting 8B4 (putative))
- AURKA (aurora kinase A)
- B4GALT7 (beta-1,4-galactosyltransferase 7)
- BBS7 (Bardet-Biedl syndrome 7)
- BOP1 (BOP1 ribosomal biogenesis factor)
- BTN3A1 (butyrophilin subfamily 3 member A1)
- BUB1B (BUB1 mitotic checkpoint serine/threonine kinase B)
- C22orf31 (chromosome 22 open reading frame 31)
- CACNA1I (calcium voltage-gated channel subunit alpha1 I)
- CACNG1 (calcium voltage-gated channel auxiliary subunit gamma 1)
- CACNG2 (calcium voltage-gated channel auxiliary subunit gamma 2)
- CALU (calumenin)
- CCL22 (C-C motif chemokine ligand 22)
- CCNC (cyclin C)
- CCT7 (chaperonin containing TCP1 subunit 7)
- CD47 (CD47 molecule)
- CD84 (CD84 molecule)
- CD86 (CD86 molecule)
- CDC14A (cell division cycle 14A)
- CDC16 (cell division cycle 16)
- CDH18 (cadherin 18)
- CDHR5 (cadherin related family member 5)
- CDK16 (cyclin dependent kinase 16)
- CDKL5 (cyclin dependent kinase like 5)
- CES3 (carboxylesterase 3)
- CHD7 (chromodomain helicase DNA binding protein 7)
- CHD9 (chromodomain helicase DNA binding protein 9)
- CHRNA4 (cholinergic receptor nicotinic alpha 4 subunit)
- CHRNA5 (cholinergic receptor nicotinic alpha 5 subunit)
- CLEC5A (C-type lectin domain containing 5A)
- CNIH1 (cornichon family member 1)
- COA1 (cytochrome c oxidase assembly factor 1)
- COL5A1 (collagen type V alpha 1 chain)
- CTTN (cortactin)
- CYP2D6 (cytochrome P450 family 2 subfamily D member 6 (gene/pseudogene))
- DAXX (death domain associated protein)
- DCAKD (dephospho-CoA kinase domain containing)
- DDB2 (damage specific DNA binding protein 2)
- DDR1 (discoidin domain receptor tyrosine kinase 1)
- DEGS1 (delta 4-desaturase, sphingolipid 1)
- DNAAF2 (dynein axonemal assembly factor 2)
- DOCK9 (dedicator of cytokinesis 9)
- DOT1L (DOT1 like histone lysine methyltransferase)
- EGFL6 (EGF like domain multiple 6)
- EGFR (epidermal growth factor receptor)
- EIF4EBP1 (eukaryotic translation initiation factor 4E binding protein 1)
- EPHA4 (EPH receptor A4)
- EPRS1 (glutamyl-prolyl-tRNA synthetase 1)
- EXOSC4 (exosome component 4)
- FBXW4P1 (F-box and WD repeat domain containing 4 pseudogene 1)
- FERMT2 (FERM domain containing kindlin 2)
- FGF18 (fibroblast growth factor 18)
- FGFR2 (fibroblast growth factor receptor 2)
- FOLH1 (folate hydrolase 1)
- FRAT2 (FRAT regulator of Wnt signaling pathway 2)
- GABRG2 (gamma-aminobutyric acid type A receptor subunit gamma2)
- GCNT3 (glucosaminyl (N-acetyl) transferase 3, mucin type)
- GFI1B (growth factor independent 1B transcriptional repressor)
- GK (glycerol kinase)
- GLP2R (glucagon like peptide 2 receptor)
- GNAS (GNAS complex locus)
- GNB3 (G protein subunit beta 3)
- GPLD1 (glycosylphosphatidylinositol specific phospholipase D1)
- GRK3 (G protein-coupled receptor kinase 3)
- GRN (granulin precursor)
- GUCY1A2 (guanylate cyclase 1 soluble subunit alpha 2)
- H2AC8 (H2A clustered histone 8)
- HAL (histidine ammonia-lyase)
- HAMP (hepcidin antimicrobial peptide)
- HDAC2 (histone deacetylase 2)
- HROB (homologous recombination factor with OB-fold)
- HYOU1 (hypoxia up-regulated 1)
- KIF14 (kinesin family member 14)
- KIFBP (kinesin family binding protein)
- LAGE3 (L antigen family member 3)
- LRRC41 (leucine rich repeat containing 41)
- LSR (lipolysis stimulated lipoprotein receptor)
- MAST2 (microtubule associated serine/threonine kinase 2)
- MYL9 (myosin light chain 9)
- NENF (neudesin neurotrophic factor)
- NOS3 (nitric oxide synthase 3)
- NUP133 (nucleoporin 133)
- OXCT1 (3-oxoacid CoA-transferase 1)
- PCMT1 (protein-L-isoaspartate (D-aspartate) O-methyltransferase)
- PIP4K2B (phosphatidylinositol-5-phosphate 4-kinase type 2 beta)
- PRKACA (protein kinase cAMP-activated catalytic subunit alpha)
- PRKCD (protein kinase C delta)
- PSME2 (proteasome activator subunit 2)
- PTPRC (protein tyrosine phosphatase receptor type C)
- RAB27A (RAB27A, member RAS oncogene family)
- RPN1 (ribophorin I)
- SLC37A4 (solute carrier family 37 member 4)
- SMAD3 (SMAD family member 3)
- SMC4 (structural maintenance of chromosomes 4)
- STAT5B (signal transducer and activator of transcription 5B)
- SUGCT (succinyl-CoA:glutarate-CoA transferase)
- TFDP1 (transcription factor Dp-1)
- TGFBR2 (transforming growth factor beta receptor 2)
- TIMM17B (translocase of inner mitochondrial membrane 17B)
- TOR1A (torsin family 1 member A)
- TXNL4B (thioredoxin like 4B)
- WASF3 (WASP family member 3)
- ZC2HC1C (zinc finger C2HC-type containing 1C)
- ZNF821 (zinc finger protein 821)
- ZNF862 (zinc finger protein 862)
- ZNF91 (zinc finger protein 91)
